# Rimonabant (Hydrochloride)_SNU-423

Organism: Homo sapiens
Source: Harmonizome dataset Tahoe Therapeutics Tahoe 100M Perturbation Atlas
Set type: drug perturbation
Association: gene-drug perturbation associations by differential expression of gene following drug perturbation
Measurement: gene expression by RNA-seq

Rimonabant (Hydrochloride) perturbation in SNU-423 cell line (Tahoe Therapeutics)

Increased expression (100):
- MYH9 (myosin heavy chain 9)
- DCBLD2 (discoidin, CUB and LCCL domain containing 2)
- SOD2 (superoxide dismutase 2)
- NAMPT (nicotinamide phosphoribosyltransferase)
- FNDC3B (fibronectin type III domain containing 3B)
- NAV2 (neuron navigator 2)
- VEGFA (vascular endothelial growth factor A)
- TRIO (trio Rho guanine nucleotide exchange factor)
- IGFN1 (immunoglobulin like and fibronectin type III domain containing 1)
- OGA (O-GlcNAcase)
- ARRDC3 (arrestin domain containing 3)
- HIF1A (hypoxia inducible factor 1 subunit alpha)
- HSP90AB1 (heat shock protein 90 alpha family class B member 1)
- EEF1A1 (eukaryotic translation elongation factor 1 alpha 1)
- SDC4 (syndecan 4)
- TNIP1 (TNFAIP3 interacting protein 1)
- NPM1 (nucleophosmin 1)
- WTAP (WT1 associated protein)
- USP9X (ubiquitin specific peptidase 9 X-linked)
- ZNF292 (zinc finger protein 292)
- SMAD3 (SMAD family member 3)
- MSN (moesin)
- PDE10A (phosphodiesterase 10A)
- HNRNPA1 (heterogeneous nuclear ribonucleoprotein A1)
- GBE1 (1,4-alpha-glucan branching enzyme 1)
- PCBP2 (poly(rC) binding protein 2)
- UBA6 (ubiquitin like modifier activating enzyme 6)
- VCL (vinculin)
- STAT1 (signal transducer and activator of transcription 1)
- PHLDB2 (pleckstrin homology like domain family B member 2)
- MKI67 (marker of proliferation Ki-67)
- SPAG9 (sperm associated antigen 9)
- MYL6 (myosin light chain 6)
- ANLN (anillin, actin binding protein)
- FNIP1 (folliculin interacting protein 1)
- ATP13A3 (ATPase 13A3)
- CENPF (centromere protein F)
- AFDN (afadin, adherens junction formation factor)
- CCNL1 (cyclin L1)
- TENT5A (terminal nucleotidyltransferase 5A)
- MYOF (myoferlin)
- HELZ (helicase with zinc finger)
- HIVEP2 (HIVEP zinc finger 2)
- PRELID2 (PRELI domain containing 2)
- RB1CC1 (RB1 inducible coiled-coil 1)
- SPTBN1 (spectrin beta, non-erythrocytic 1)
- DSCAM (DS cell adhesion molecule)
- ELL2 (elongation factor for RNA polymerase II 2)
- GALNT2 (polypeptide N-acetylgalactosaminyltransferase 2)
- ITGB1 (integrin subunit beta 1)
- CDK19 (cyclin dependent kinase 19)
- RTN4 (reticulon 4)
- TPM3 (tropomyosin 3)
- CTNNB1 (catenin beta 1)
- TOP2A (DNA topoisomerase II alpha)
- CEP250 (centrosomal protein 250)
- DENND5A (DENN domain containing 5A)
- KDM6A (lysine demethylase 6A)
- FAM20C (FAM20C golgi associated secretory pathway kinase)
- UGCG (UDP-glucose ceramide glucosyltransferase)
- VMP1 (vacuole membrane protein 1)
- CKAP5 (cytoskeleton associated protein 5)
- ZMIZ1 (zinc finger MIZ-type containing 1)
- FHIP1A (FHF complex subunit HOOK interacting protein 1A)
- SBF2 (SET binding factor 2)
- HUWE1 (HECT, UBA and WWE domain containing E3 ubiquitin protein ligase 1)
- SPSB1 (splA/ryanodine receptor domain and SOCS box containing 1)
- DIAPH3 (diaphanous related formin 3)
- SET (SET nuclear proto-oncogene)
- TNS3 (tensin 3)
- METTL15 (methyltransferase 15, mitochondrial 12S rRNA N4-cytidine)
- ATXN1 (ataxin 1)
- PICALM (phosphatidylinositol binding clathrin assembly protein)
- APP (amyloid beta precursor protein)
- BCLAF1 (BCL2 associated transcription factor 1)
- GLS2 (glutaminase 2)
- NRIP1 (nuclear receptor interacting protein 1)
- SHB (SH2 domain containing adaptor protein B)
- PLPP6 (phospholipid phosphatase 6)
- ADAM17 (ADAM metallopeptidase domain 17)
- DNAJC5 (DnaJ heat shock protein family (Hsp40) member C5)
- THBS1 (thrombospondin 1)
- KIF4A (kinesin family member 4A)
- LAMP2 (lysosome associated membrane protein 2)
- ACTR3 (actin related protein 3)
- XPO1 (exportin 1)
- ZFC3H1 (zinc finger C3H1-type containing)
- USP12 (ubiquitin specific peptidase 12)
- KYNU (kynureninase)
- COPA (coat protein complex I subunit alpha)
- DUSP5 (dual specificity phosphatase 5)
- CADM1 (cell adhesion molecule 1)
- SCAF8 (SR-related CTD associated factor 8)
- ANKRD36 (ankyrin repeat domain 36)
- PUM2 (pumilio RNA binding family member 2)
- RASA2 (RAS p21 protein activator 2)
- YEATS2 (YEATS domain containing 2)
- PLOD2 (procollagen-lysine,2-oxoglutarate 5-dioxygenase 2)
- TPX2 (TPX2 microtubule nucleation factor)
- PRKCSH (PRKCSH beta subunit of glucosidase II)

Decreased expression (100):
VIM GAPDH IGFBP3 FTL FTH1 AKAP12 IER3 TMSB10 TPT1 MARCKS HLA-B HSPA5 GLIS3 BTG1 CD44 HLA-A HSP90B1 RPS6 HMGA2 EGR1 NDRG1 CDH13 RPS24 LOC112694756 SFRP1
PLIN2 PNRC1 ZMYND8 SLC38A1 ADM LOX GNAS RPL35A HMGA1 RPLP1 CTSD EIF1 AGAP1 MT2A PAPPA TANC2 HLA-E MORF4L2 IQCJ-SCHIP1 IFITM3 SCD RAI14 RAB7A ZFP36L1 VDAC1
PDIA3 RPLP0 ENO1 ARFGAP3 TUBB VCAN CLMP CANX TCEAL9 IRF2BP2 SQSTM1 RPS8 ARL4C STC1 IL1RAPL1 EGFR OSBPL8 RPS13 BNIP3 SAMD3 RPL27A RPS23 P4HB HILPDA RPL12
TKT CITED2 CXCL8 PHLDA1 RPS19 RND3 LOC102724023 ERO1A RACK1 KPNB1 EFNA5 CAVIN1 JUN PGK1 RPL38 TAPBP LDHA RPS14 KRT19 SP100 TGFBI RPL23 NRN1 GDF15 RRBP1
